Gene list: Selisistat
Species: Homo sapiens
Database: Harmonizome dataset DeepCoverMOA Drug Mechanisms of Action
Link: https://pubchem.ncbi.nlm.nih.gov/compound/5113032
Set type: drug perturbation
Association: gene-small molecule associations by differential expression of gene following small molecule perturbation
Measurement: protein expression by mass spectrometry

High expression (98):
- NAV3 (neuron navigator 3)
- ZBTB14 (zinc finger and BTB domain containing 14)
- F3 (coagulation factor III, tissue factor)
- SYTL3 (synaptotagmin like 3)
- TRIB3 (tribbles pseudokinase 3)
- ENO1 (enolase 1)
- BCDIN3D (BCDIN3 domain containing RNA methyltransferase)
- PRELID1 (PRELI domain containing 1)
- ZRANB1 (zinc finger RANBP2-type containing 1)
- MRFAP1 (Morf4 family associated protein 1)
- PCLAF (PCNA clamp associated factor)
- OBSL1 (obscurin like cytoskeletal adaptor 1)
- UBE2C (ubiquitin conjugating enzyme E2 C)
- PRELID3B (PRELI domain containing 3B)
- NFKBIA (NFKB inhibitor alpha)
- XBP1 (X-box binding protein 1)
- SCARA3 (scavenger receptor class A member 3)
- PPP2R3A (protein phosphatase 2 regulatory subunit B''alpha)
- CDC6 (cell division cycle 6)
- DGKE (diacylglycerol kinase epsilon)
- HNRNPA1 (heterogeneous nuclear ribonucleoprotein A1)
- SCLT1 (sodium channel and clathrin linker 1)
- TMEM39B (transmembrane protein 39B)
- SLC3A2 (solute carrier family 3 member 2)
- TYMS (thymidylate synthetase)
- AEN (apoptosis enhancing nuclease)
- TPM4 (tropomyosin 4)
- PRR3 (proline rich 3)
- DRC4 (dynein regulatory complex subunit 4)
- CHSY3 (chondroitin sulfate synthase 3)
- TMEM248 (transmembrane protein 248)
- ZNF428 (zinc finger protein 428)
- TIMM8A (translocase of inner mitochondrial membrane 8A)
- GSE1 (Gse1 coiled-coil protein)
- MLPH (melanophilin)
- COPRS (coordinator of PRMT5 and differentiation stimulator)
- RNF115 (ring finger protein 115)
- GREB1 (growth regulating estrogen receptor binding 1)
- CYBA (cytochrome b-245 alpha chain)
- PROCR (protein C receptor)
- ZBTB2 (zinc finger and BTB domain containing 2)
- PLK1 (polo like kinase 1)
- CPA4 (carboxypeptidase A4)
- SPC24 (SPC24 component of NDC80 kinetochore complex)
- SPRY4 (sprouty RTK signaling antagonist 4)
- TPM2 (tropomyosin 2)
- IVNS1ABP (influenza virus NS1A binding protein)
- E2F7 (E2F transcription factor 7)
- PMS1 (PMS1 homolog 1, mismatch repair system component)
- UCK2 (uridine-cytidine kinase 2)
- FAIM (Fas apoptotic inhibitory molecule)
- NFE2L1 (NFE2 like bZIP transcription factor 1)
- PTMA (prothymosin alpha)
- LSM5 (LSM5 homolog, U6 small nuclear RNA and mRNA degradation associated)
- HMGCS1 (3-hydroxy-3-methylglutaryl-CoA synthase 1)
- ZUP1 (zinc finger containing ubiquitin peptidase 1)
- ATG4D (autophagy related 4D cysteine peptidase)
- FAR1 (fatty acyl-CoA reductase 1)
- TRAF5 (TNF receptor associated factor 5)
- PRKX (protein kinase cAMP-dependent X-linked catalytic subunit)
- SH3RF2 (SH3 domain containing ring finger 2)
- CDC25A (cell division cycle 25A)
- CIAO2B (cytosolic iron-sulfur assembly component 2B)
- RPL26 (ribosomal protein L26)
- RAD51AP1 (RAD51 associated protein 1)
- PSRC1 (proline and serine rich coiled-coil 1)
- MARCHF7 (membrane associated ring-CH-type finger 7)
- MKRN4P (makorin ring finger protein 4, pseudogene)
- ZNF584 (zinc finger protein 584)
- CDC123 (cell division cycle 123)
- SP100 (SP100 nuclear body protein)
- HYLS1 (HYLS1 centriolar and ciliogenesis associated)
- CDON (cell adhesion associated, oncogene regulated)
- LYSMD2 (LysM domain containing 2)
- KNSTRN (kinetochore localized astrin (SPAG5) binding protein)
- ODC1 (ornithine decarboxylase 1)
- MID1IP1 (MID1 interacting protein 1)
- CPNE5 (copine 5)
- PHLDA2 (pleckstrin homology like domain family A member 2)
- ATXN2 (ataxin 2)
- TRIM14 (tripartite motif containing 14)
- FBXO5 (F-box protein 5)
- NSD1 (nuclear receptor binding SET domain protein 1)
- RPS26P11 (ribosomal protein S26 pseudogene 11)
- PPP1R14B (protein phosphatase 1 regulatory inhibitor subunit 14B)
- KLHL21 (kelch like family member 21)
- ZWINT (ZW10 interacting kinetochore protein)
- BRD7 (bromodomain containing 7)
- TMEM98 (transmembrane protein 98)
- RRM2 (ribonucleotide reductase regulatory subunit M2)
- YRDC (yrdC N6-threonylcarbamoyltransferase domain containing)
- ABCC9 (ATP binding cassette subfamily C member 9)
- IFFO1 (intermediate filament family orphan 1)
- RPL37A (ribosomal protein L37a)
- NOPCHAP1 (NOP protein chaperone 1)
- BCAR3 (BCAR3 adaptor protein, NSP family member)
- CDKN3 (cyclin dependent kinase inhibitor 3)
- SLC7A2 (solute carrier family 7 member 2)

Low expression (100):
ALPK3, ZSCAN32, FGFBP1, ANKRD24, F10, ACTBL2, VGF, ARHGAP44, REPS2, TANGO2, SASH1, MEGF6, YAF2, PPP1R15A, ANKS6, GGACT, BCL6, ABCA3, FZD7, FBXL6, DAP, FBRSL1, ENTPD2, FBXL2, PLD1,
FBXL8, SIPA1L2, ZFHX4, ANKRD20A4P, KRT8, SYTL1, PLCD1, CYP1A1, CHKB, AGRN, H1-0, HDDC3, HFE, NR4A1, FN1, JRK, MRNIP, ACAP3, RETREG2, ZNF280B, WDR25, TAF1L, RETSAT, NAA80, RPGRIP1L,
HIPK2, F13A1, ZFTRAF1, CD58, PLPP3, ZNF219, CES2, ITGA1, PRKAA2, HAL, ASIC1, TBX3, SAMD9, FBXL20, CIRSR, ATP7A, MISP3, HEXIM2, ISYNA1, CCSAP, IFT70B, NIPA1, IL13RA1, TPPP, UNC5B,
TCEA2, DGAT1, CLK2, LAMB2, TST, BCL9L, C18orf32, KMT5C, STAT2, ABLIM2, TBC1D8, NDUFA11, MEGF8, ZNF320, PSAP, ARHGEF40, ENPP5, PTPRU, IGF1R, GDF15, FUCA1, PCSK6, MAP3K1, TRIM2, APOL2
